Organism: Homo sapiens
Source: Enrichr library Diabetes Perturbations GEO 2022
Set type: genes differentially expressed in disease samples or models against controls
Resource: https://appyters.maayanlab.cloud/#/Gene_Expression_T2D_Signatures

Up-regulated or higher (152):
APOBEC2, F2, FBXO48, GPR15, SLC5A1, LHX1, MAGEB3, MADCAM1, UGT2A1, CLDN8, MYBPHL, IL10, PAX5, SFTPD, CD177, ATP6V0A4, ELF5, TREML1, STKLD1, IRF6, SPTA1, HOXB4, FOXI2, BPIFA1, SULT1E1,
DSC3, CPZ, ILDR1, MUC16, FETUB, TMEM213, LCN2, PIGR, IFITM5, VSX1, L1TD1, LKAAEAR1, TRPM8, PRSS55, GLYATL3, AGR2, HSPB2, S100A8, AQP3, CYP1A2, DLX3, ELF3, MECOM, MAGIX, MMP25,
TNFSF10, BATF2, VMO1, ABCA13, C1QTNF3, BPIFB1, ATP6V1B1, UNC5CL, MEP1A, FERMT1, ITGB6, PLA2G4F, PNMT, CCR7, PLAC8, TACSTD2, MYO15B, RAB19, ITGA2, ACP5, ATP6V1G3, SLAMF6, TRPV1, ISL1, MORN3,
NHLH1, MMP13, GAL3ST2, ERN2, BPIFB3, KRT8, ACTBL2, BPIFB6, DCDC2C, KRT5, REG3G, NANOG, PAX3, ANXA8, SEC14L3, UGT2A2, CLDN9, DDX43, FAM124B, GC, ESRP1, BGLAP, CCR2, PIP, CYP1A1,
KRT2, CXCR6, CHRNA6, LRIT2, SCGB1C1, SERPINB11, TAC4, MAK, UMODL1, OBP2B, RGS13, BMX, CABS1, ZSWIM2, UCP1, RIPPLY3, RERGL, CILP, FTCD, WFDC2, MUC5B, CCDC152, MUC2, PRR29, GPX6,
PKHD1, POU4F2, LTF, STMND1, OBP2A, MLKL, PON1, KYNU, BNIPL, PROP1, KRT18, BPIFB4, STAT4, CCDC125, FEZF1, TLR8, ACSM4, HTR4, KLRK1, ARHGEF38, B4GALNT3, CCR6, AVPR2, PRSS33, COX7B2,
TRIM10, S100A9

Down-regulated or lower (145):
- UCN2 (urocortin 2)
- LRRD1 (leucine rich repeats and death domain containing 1)
- ARHGAP8 (Rho GTPase activating protein 8)
- CHRDL2 (chordin like 2)
- TMEM52 (transmembrane protein 52)
- CNR2 (cannabinoid receptor 2)
- TEX11 (testis expressed 11)
- HENMT1 (HEN methyltransferase 1)
- IL23R (interleukin 23 receptor)
- APOM (apolipoprotein M)
- PDE6G (phosphodiesterase 6G)
- GTSE1 (G2 and S-phase expressed 1)
- SYCP1 (synaptonemal complex protein 1)
- USH1C (USH1 protein network component harmonin)
- CLEC1B (C-type lectin domain family 1 member B)
- CALCB (calcitonin related polypeptide beta)
- TEX29 (testis expressed 29)
- NR4A3 (nuclear receptor subfamily 4 group A member 3)
- CLEC12B (C-type lectin domain family 12 member B)
- CLDN20 (claudin 20)
- HOXD10 (homeobox D10)
- BUB1B (BUB1 mitotic checkpoint serine/threonine kinase B)
- FOSB (FosB proto-oncogene, AP-1 transcription factor subunit)
- MYLK4 (myosin light chain kinase family member 4)
- DUSP2 (dual specificity phosphatase 2)
- SLC25A2 (solute carrier family 25 member 2)
- SLC10A6 (solute carrier family 10 member 6)
- ATF3 (activating transcription factor 3)
- MYOG (myogenin)
- NRK (Nik related kinase)
- TRIM5 (tripartite motif containing 5)
- POPDC2 (popeye domain cAMP effector 2)
- GCSAM (germinal center associated signaling and motility)
- RAG1 (recombination activating 1)
- CCL24 (C-C motif chemokine ligand 24)
- SLC5A12 (solute carrier family 5 member 12)
- ART5 (ADP-ribosyltransferase 5)
- KMO (kynurenine 3-monooxygenase)
- DIO3 (iodothyronine deiodinase 3)
- C8B (complement C8 beta chain)
- DRD4 (dopamine receptor D4)
- PARPBP (PARP1 binding protein)
- LARS2 (leucyl-tRNA synthetase 2, mitochondrial)
- GRIN3B (glutamate ionotropic receptor NMDA type subunit 3B)
- UBE2U (ubiquitin conjugating enzyme E2 U)
- PATE3 (prostate and testis expressed 3)
- GATA3 (GATA binding protein 3)
- HSD17B13 (hydroxysteroid 17-beta dehydrogenase 13)
- SLC22A14 (solute carrier family 22 member 14)
- UPK1A (uroplakin 1A)
- HAO2 (hydroxyacid oxidase 2)
- DCST2 (DC-STAMP domain containing 2)
- VSX2 (visual system homeobox 2)
- TRIML1 (tripartite motif family like 1)
- ATP8B4 (ATPase phospholipid transporting 8B4 (putative))
- OXT (oxytocin/neurophysin I prepropeptide)
- BIRC7 (baculoviral IAP repeat containing 7)
- HCRT (hypocretin neuropeptide precursor)
- GPRC5D (G protein-coupled receptor class C group 5 member D)
- AKR1D1 (aldo-keto reductase family 1 member D1)
- PTH2R (parathyroid hormone 2 receptor)
- EGR2 (early growth response 2)
- SPIC (Spi-C transcription factor)
- CSF3 (colony stimulating factor 3)
- TMEM156 (transmembrane protein 156)
- CDC6 (cell division cycle 6)
- ITGAD (integrin subunit alpha D)
- KRT73 (keratin 73)
- RP1 (RP1 axonemal microtubule associated)
- CXCL1 (C-X-C motif chemokine ligand 1)
- CLDN2 (claudin 2)
- DLK1 (delta like non-canonical Notch ligand 1)
- IL5RA (interleukin 5 receptor subunit alpha)
- TRPM5 (transient receptor potential cation channel subfamily M member 5)
- BIK (BCL2 interacting killer)
- CREB3L3 (cAMP responsive element binding protein 3 like 3)
- MGARP (mitochondria localized glutamic acid rich protein)
- MST1 (macrophage stimulating 1)
- PKD1L1 (polycystin 1 like 1, transient receptor potential channel interacting)
- CHIT1 (chitinase 1)
- GJA3 (gap junction protein alpha 3)
- SLC10A1 (solute carrier family 10 member 1)
- POU4F1 (POU class 4 homeobox 1)
- KLF14 (KLF transcription factor 14)
- UCMA (upper zone of growth plate and cartilage matrix associated)
- LRRC66 (leucine rich repeat containing 66)
- TRIM43B (tripartite motif containing 43B)
- TEKT4 (tektin 4)
- NUTM1 (NUT midline carcinoma family member 1)
- MAB21L2 (mab-21 like 2)
- KLRG1 (killer cell lectin like receptor G1)
- MYOCD (myocardin)
- SPATA18 (spermatogenesis associated 18)
- GNAT2 (G protein subunit alpha transducin 2)
- TMEM210 (transmembrane protein 210)
- ARL9 (ARF like GTPase 9)
- DUOX1 (dual oxidase 1)
- CD7 (CD7 molecule)
- RLN1 (relaxin 1)
- RAX (retina and anterior neural fold homeobox)
- PMP2 (peripheral myelin protein 2)
- SLC39A5 (solute carrier family 39 member 5)
- SLC22A1 (solute carrier family 22 member 1)
- APELA (apelin receptor early endogenous ligand)
- TMEM174 (transmembrane protein 174)
- SMCO1 (single-pass membrane protein with coiled-coil domains 1)
- SPMAP2 (sperm microtubule associated protein 2)
- DRC12 (dynein regulatory complex subunit 12 homolog)
- SPINT3 (serine peptidase inhibitor, Kunitz type 3)
- TAGAP (T cell activation RhoGTPase activating protein)
- STPG2 (sperm tail PG-rich repeat containing 2)
- PTGIR (prostaglandin I2 receptor)
- S100A7A (S100 calcium binding protein A7A)
- ACSM3 (acyl-CoA synthetase medium chain family member 3)
- ENTHD1 (ENTH domain containing 1)
- ANTXRL (ANTXR like)
- CHRNE (cholinergic receptor nicotinic epsilon subunit)
- HES3 (hes family bHLH transcription factor 3)
- RIBC2 (RIB43A domain with coiled-coils 2)
- SERPINB2 (serpin family B member 2)
- AGMAT (agmatinase (putative))
- MZB1 (marginal zone B and B1 cell specific protein)
- ATP1B4 (ATPase Na+/K+ transporting family member beta 4)
- GSTA1 (glutathione S-transferase alpha 1)
- FANCD2OS (FANCD2 opposite strand)
- PRODH2 (proline dehydrogenase 2)
- BHMT2 (betaine--homocysteine S-methyltransferase 2)
- REG4 (regenerating family member 4)
- FAM221A (family with sequence similarity 221 member A)
- JHY (junctional cadherin complex regulator)
- NEIL2 (nei like DNA glycosylase 2)
- CDCP2 (CUB domain containing protein 2)
- PDZK1 (PDZ domain containing 1)
- ITIH4 (inter-alpha-trypsin inhibitor heavy chain 4)
- TFAP2E (transcription factor AP-2 epsilon)
- NHLRC4 (NHL repeat containing 4)
- HOXD8 (homeobox D8)
- XKR5 (XK related 5)
- TYR (tyrosinase)
- SLC5A10 (solute carrier family 5 member 10)
- ATP4A (ATPase H+/K+ transporting subunit alpha)
- FOXE3 (forkhead box E3)
- SLC3A1 (solute carrier family 3 member 1)
- PLIN4 (perilipin 4)
- CLEC4D (C-type lectin domain family 4 member D)

Gene set: GSE149468 Fasting-22Hrs Mm OlfactoryBulb
Study: GSE149468
